Organism: Homo sapiens
Source: Enrichr library LINCS L1000 Chem Pert
Set type: genes differentially expressed after treatment with a drug or compound
Resource: https://clue.io/

Up-regulated or higher (290):
AASS, ABCA4, ABCA5, ABCA6, ACTL7B, ADAM15, ADCYAP1, ADGRA3, ADGRL4, AFAP1, AGO2, AGRN, AIRIM, AKIRIN2-AS1, AKR1A1, AKR1B1, ALDH18A1, AMDHD2, ANKRD10, ANKRD17, ANKRD6, ANXA11, ANXA4, AOC1, AP1S1,
AP2S1, APOC1, APOF, APOO, APOOL, AQP1, ARHGAP28, ARHGAP33, ARHGAP35, ARHGEF3, ARID5B, ARPC4, ART1, ATG101, ATOSB, ATP11A, ATP1B2, ATP2B1, ATP2B2, ATP2B3, ATP2C1, ATXN10, ATXN2L, B4GALNT1, B9D2,
BAIAP2, BAP1, BCL11B, BCL7C, BCLAF1, BIRC5, BRCC3, C11orf71, C1QA, CA14, CA5BP1, CACNA1D, CACNA1G, CASP8AP2, CBX3, CCDC59, CCDC6, CCL25, CCND2, CCR9, CD44, CD47, CD52, CD99, CDADC1,
CDC14B, CDC20, CDK13, CDKN2A, CEACAM1, CELSR3, CENPF, CEP104, CEP76, CERS4, CFH, CGGBP1, CHAF1A, CHD1L, CHD8, CKB, CLDN7, CLN8, CLPB, COBL, COL1A1, COLQ, COPZ2, CPB2, CPD,
CPNE3, CRABP2, CRELD2, CRKL, CSF3R, CST8, CSTF2T, CTBP1, CYLD, CYP20A1, DCTD, DCUN1D4, DDX28, DHRS12, DHRS7, DIPK1A, DNAAF2, DNAJC2, DPM2, DR1, DTNA, DYRK2, DYRK3, DYSF, E2F3,
ECH1, EDEM3, EGF, EGFR, EHD2, EI24, EIF4E, ELAVL1, ELF5, ELL2, EMC7, EN1, EN2, ENPP1, EPB41, EPB41L2, EPB41L3, EPHA1, EPN1, EPN3, EPS8L1, ERAP1, EVI5, EZH2, FAM149B1,
FAM174C, FGF5, FRY, FTSJ3, FZD3, G3BP1, GABRB3, GALNS, GALNT1, GALNT2, GAPVD1, GATA3, GBP1, GCFC2, GIN1, GK2, GLUL, GMEB2, GNA15, GPR107, GPR22, GSDMB, GUCY1B1, GZMA, H2BC4,
HAVCR1, HEMK1, HFE, HIC2, HIGD2A, HIVEP3, HLF, HNF4G, HNRNPAB, HOMER2, HOXA1, INKA2, ITGAX, ITGB1, ITGB5, JPT2, KANSL2, KARS1, KCND3, KCNF1, KDM4B, KIF22, KIF5C, KIR2DS3, KLHDC8A,
KMO, LAP3, LMCD1, LOC100505650, LOXL3, LSM14A, MAP1A, MATR3, MBD1, MED27, MFF, MPC2, MPIG6B, MTMR7, MYOZ2, NABP1, NARS2, NFIB, NOS3, NOX4, NPM1, NPM3, NPTN, NR0B1, NR0B2,
NTRK2, ODR4, OGFOD3, OGFRL1, OR7A5, P4HA2, PAGR1, PAIP1, PANK3, PANX1, PAX4, PGGT1B, PHKB, PLCE1, PNP, POLR1C, PPP3CC, PRCP, PRKAG2, PROS1, PSMA2, PTK2B, PWP1, RAB3GAP2, RAD50,
RASA1, RASSF8, RBM10, RBM6, REG1CP, RNF167, RPL13, SEC13, SEC63, SMAD3, SNRPD1, SOWAHC, SPEN, SPRR2B, ST6GAL1, ST8SIA3, STUM, SYK, SZRD1, TACR1, TAF1A, TBC1D1, TCERG1, TCF3, TCP10L3,
TGFB2, TGOLN2, TKFC, TLCD3A, TRIO, UBE2C, UBTD1, UGCG, UTP14A, VAPB, WASHC3, XBP1, XPO7, ZNF512B, ZNF814

Down-regulated or lower (341):
SNCA, CCN1, ADO, DDR1, CALM3, GATA3, FXR1, OSER1, ARHGAP32, EPS8L1, EIF1AX, HESX1, FGFR1, DPY19L2P2, CASKIN2, AOAH, TIMM17B, ERGIC3, POU4F3, TOP2A, CREB1, GRK5, IFNA14, DNAJB1, ATRX,
TRIM2, TMEM258, BHLHE40, CENPC, ADAM17, IL1B, UBE2L6, DUSP3, TRAPPC13, KANSL1L, HOXB8, AKAP1, CEBPB, DDX43, ABCD1, CACFD1, PPP1R13B, CCZ1, CYBB, NPRL3, POU4F2, TSPAN4, IL6, EHF, GABRR2,
EVA1B, AKAP6, CAPNS1, ABHD2, PPP1R16B, FRMPD4, ANKRD46, RBM15B, CPOX, CCT8L2, CD82, CACNA1S, DBP, BCAT2, CREBBP, RRP8, DEPDC5, COPB2, BBLN, EPOR, ARHGAP25, C2orf68, CANT1, SCP2, AJAP1,
PCM1, PSME1, CDKN2D, H2AC8, BIRC2, AP1S1, CDC25A, JMJD7, DGCR8, EBP, CCNL2, ARL3, SHC1, CYP1A1, CYP2W1, CSF2RA, AKAP10, AAGAB, ANXA2P3, PSG6, IFRD1, H2AZ2, GTF2A2, PTK2, GRK2,
CHRNG, EGFR, CDC14B, GNAQ, CSF1, CLASP2, LYRM1, DPH5, DEK, AGGF1, PUF60, AKAP13, RADX, AMH, EIF5A, CCDC85B, FXR2, C6orf120, GZMK, CRB1, RPL39L, RAB27A, COL10A1, ASAP3, MELK,
GJB5, HMOX2, MRPL12, CES3, FGFR3, CDC16, DEGS1, GML, AP1S2, CD247, NENF, TRAM2, FPGT, TCAF1, BLNK, DIAPH2-AS1, GAST, EMP1, BCL6, PIGB, ARFGEF1, COL4A6, ADGRE3, GNB3, PSG3,
GRAMD1C, NTRK2, GABBR2, ATAT1, HFE, ASNS, RPL23AP7, EML3, GALNT10, THAP11, CDC5L, COMMD8, KPLCE, ASB1, DLK2, ABHD5, ABCF2, CASK, DICER1, AMZ2, GTF2A1, ACTB, DTNB, ADAM20, BCLAF1,
RPAP1, FLAD1, FBXO11, ADCY2, DBI, OXCT1, FERMT2, BRIX1, DCK, BACE2, NRXN2, CNOT4, CSGALNACT2, KDSR, STAT5B, CEP135, CSPG4, BRD4, HLA-DRB6, FEV, FRS2, VCAN, AMACR, CHKA, CLEC7A,
ATP6V1D, HLA-DMA, COL16A1, GABRP, POP4, ATF7IP, CUL4B, B4GALT7, TENT4A, KNOP1, CRYBB1, CDH2, CYP2C9, BMP1, ADAMTS2, HBB, TJP1, RNMT, EZR, CLIC3, AP3S2, CRISP3, BLOC1S1, KIT, COL5A1,
ADGRB3, ZDHHC6, FAM50A, PEBP1, DIO3, EP300, MIR9-1HG, CEP97, H2BC8, FAM135A, CDHR1, HNRNPDL, CENPN, ATP6V0A2, DLD, TGFBR2, SNHG20, CNTNAP1, GTF3A, FOXK2, FAM222B, DCAF8, CTNNA1, ARL1, FAM53B,
TRMO, ARHGAP33, RUVBL1, LINC00574, ADCK2, APAF1, IGHM, DHRS2, BLCAP, DNAH3, BIRC3, FH, CBLB, PTPRC, CDH18, CDC42SE1, HIF1AN, IGF2R, FN1, HAP1, ADI1, ACTR5, CHRNA4, CLTCL1, KLF9,
AP4S1, SKIC2, GFI1B, ACSBG1, CDK16, DIAPH1, CLEC5A, EPHA4, CAMK2G, APPBP2, ELP4, DHRS3, FLJ11292, GUCY1A2, GLOD4, EPHB1, BACH1, KNG1, CPA2, HCN2, GREM1, PRSS23, GMPR2, AKT1, HNRNPL,
ABCE1, NOC2L, FIS1, LINC01565, CALR, GAS7, RETREG2, GRID2, CACNA1I, GTPBP8, IPO7, DCAF15, MACF1, CHST3, CRK, CROCC, BRD3OS, PRR5, PECR, SUGCT, CCDC92, APOL1, CACNG1, CPNE6, GHR,
NT5DC2, ATP6V0C, LRRC41, CAMSAP2, GUSBP11, CASP7, CPSF7, NRAS, DNPH1, DHRS9, ABCC8, CLTB, SACK1E, CRY2, ADH5, CEP43

Gene set: CPC006 A375 24H-narciclasine-10.0
